Organism: Homo sapiens
Source: CM4AI KOLF21J CRISPRi Gene Perturbation Atlas, Harmonizome

Up-regulated genes (245):
ANGPT4 OR51L1 CFAP97D2 TXLNB NPY2R NR3C1 COBL SLC2A2 EGR3 LRRC14 FCER2 NHERF4 CT55 SAMD11 PHACTR4 LOC114841035 KIF22 RGS8 PLEKHG7 SH2D4B H1-10 KDM1B VXN PLAG1 CCDC92
ZNF586 PRODH SAMD5 TBX21 PTGFR HS2ST1 XPNPEP3 RGPD4 MAPK11 MS4A14 ZC3H10 PPP1R10 AURKAIP1 RFT1 MZB1 ITIH2 BRDT CFAP100 MRPL53 TAFA3 HMGN3 SHANK1 NXPE1 TAS2R46 GALNT15
POTEC SGSM2 GRIP2 TAGLN2 PAGE4 TMEM132C TRAF2 RIIAD1 COXFA4L3 SYT15 TRAK1 URI1 CACNG1 UPK3B IL17REL OR56A4 LRRC24 LHCGR CNTNAP3C CNOT12 CCL22 CER1 NKD1 ATP13A5 ARL14EPL
LRRC4B RNF183 LORICRIN TMEM217 DSC3 NTRK2 C13orf46 NUPR1 PRPF38A PAX3 HBD NELFA STING1 VSTM5 KLK13 MYCBPAP SPATA31C1 HIP1 FBXO15 WFDC5 SPOCD1 MESP1 C1orf185 CISD1 NHLRC1
MKRN2OS OR2B6 SPMAP2L ADAMTS9 SMIM22 IFT25 GAL3ST2 GCM1 HIGD1C BNIP5 THPO GDNF LOC107986837 UTF1 RBM44 ABHD12B AXIN2 CPSF4L SQSTM1 RERGL SOCS4 DOP1A BTLA DNAAF19 GADL1
OR2A14 WNT9B C22orf31 PEX12 PIP MEIS2 CRYGN BUB1 TTC22 OLFML3 SDAD1 TMEM86A TIMP3 FAM90A12 APOF APOA1 MYADM SCP2 ANKRD63 FRMPD2 NAPSA OTUD6A TLR7 KISS1 IL6
MUC19 SLC22A14 ANKRD62 CTSF FTO IL40 HPGDS CACNG8 CD34 PCDHGA4 MYH6 CFH CACNG2 DCAF8L2 NT5DC4 OSR2 MSC FOXA2 CCNL1 ALOX5AP MRPS15 ATP5PO ZFP82 TUBB8 STX3
DCAF12L2 FCRL5 OSTN EIF3K GPAT2 HADHA LUC7L3 RHCG IRX1 NCOA3 AKNAD1 FAM178B GJA4 TBATA PLIN4 ROPN1B CARD9 LOC124903233 CHRDL2 CD248 MPZL2 NRAP ELFN2 LINC02798 CRYAB
CATSPERZ ZC3H11C ZAP70 CDK18 NPIPB8 DSC1 TSGA13 DACH1 CCDC9B PDE6G ERFL UGT2A1 KLF5 KLLN OR6A2 C17orf113 PGAP4 ZNF439 TPPP2 CRISP1 TMC3 TMEM273 WBP2 RNF4 GPR146
KLHDC1 WNT16 ITGA5 COL20A1 KCNK15 TGM7 CHRD SLC17A5 LY96 SMPD1 CBR3 ERBIN SLC39A4 UNC45B ALOXE3 ISCA2 CENPF FOLR3 RUFY1 PHF6

Silenced gene: DENND6A
